Organism: Homo sapiens
Source: Harmonizome dataset Carcinogenome Chemical Perturbation Carcinogenicity Signatures
Set type: small molecule perturbation
Association: gene-small molecule perturbation associations by differential expression of gene following small molecule perturbation
Measurement: gene expression by L1000 assay

Increased expression (15):
- VAV3 (vav guanine nucleotide exchange factor 3)
- WIF1 (Wnt inhibitory factor 1)
- KLHL21 (kelch like family member 21)
- PKN1 (protein kinase N1)
- PKIG (cAMP-dependent protein kinase inhibitor gamma)
- TOMM34 (translocase of outer mitochondrial membrane 34)
- STK10 (serine/threonine kinase 10)
- KCTD5 (potassium channel tetramerization domain containing 5)
- NARS2 (asparaginyl-tRNA synthetase 2, mitochondrial)
- RSF1 (remodeling and spacing factor 1)
- MRPL19 (mitochondrial ribosomal protein L19)
- SPG21 (SPG21 abhydrolase domain containing, maspardin)
- BZW2 (basic leucine zipper and W2 domains 2)
- TOPORS (TOP1 binding arginine/serine rich protein, E3 ubiquitin ligase)
- APPL2 (adaptor protein, phosphotyrosine interacting with PH domain and leucine zipper 2)

Decreased expression (16):
- PSMD10 (proteasome 26S subunit, non-ATPase 10)
- AKR7A2 (aldo-keto reductase family 7 member A2)
- DHRS7 (dehydrogenase/reductase 7)
- AKR7A3 (aldo-keto reductase family 7 member A3)
- ALDH7A1 (aldehyde dehydrogenase 7 family member A1)
- MT2A (metallothionein 2A)
- TM9SF3 (transmembrane 9 superfamily member 3)
- CAB39 (calcium binding protein 39)
- SNTA1 (syntrophin alpha 1)
- CIAPIN1 (cytokine induced apoptosis inhibitor 1)
- TBC1D31 (TBC1 domain family member 31)
- LOC124908558 (X antigen family member 1-like)
- ATG4A (autophagy related 4A cysteine peptidase)
- APLNR (apelin receptor)
- SSX3 (SSX family member 3)
- VIM (vimentin)

Gene list: CRCGN015_MCF10A_48H:O05
UnTrt perturbation at 48 h in MCF10A (Carcinogenome)
